# POP5

Organism: Homo sapiens
Source: Harmonizome dataset CM4AI KOLF21J CRISPRi Gene Perturbation Atlas
Set type: gene perturbation
Association: gene-gene perturbation associations by differential expression of gene A following perturbation of gene B
Measurement: gene expression by RNA-seq

processing of precursor 5, ribonuclease P/MRP subunit (S. cerevisiae).  (NCBI Entrez Gene Database, 51367)

Increased expression (54):
RHOH UNK FBXL2 ZNF473 LIMK2 ATXN1 RGMB TBCE OTOG AGAP4 RFTN1 PSKH1 HINT3 PTPRG ZNF566 SRXN1 CYP39A1 ATAD3A PLP1 TFR2 LIPT1 RUMY4 IRAK3 ENPP4 BLACAT1
PTPRN2 SOCS3 BMPR1B MTX3 FBXL13 GPR153 NADSYN1 RELB RASA3 SPINK8 FAM163B UBQLN4 TM2D3 AS3MT ARL4D GRM8 TSC2 TMEM185B SIAE PPL CNPY3 IRF6 FAT4 GCH1 SLC29A3
CUL4B TLL2 MAML3 RBFOX3

Decreased expression (75):
- RPP30 (ribonuclease P/MRP subunit p30)
- LAMTOR3 (late endosomal/lysosomal adaptor, MAPK and MTOR activator 3)
- ARRB2 (arrestin beta 2)
- GRM7 (glutamate metabotropic receptor 7)
- AARS2 (alanyl-tRNA synthetase 2, mitochondrial)
- MSRB2 (methionine sulfoxide reductase B2)
- USP25 (ubiquitin specific peptidase 25)
- COPG2 (coat protein complex I subunit gamma 2)
- TMEM98 (transmembrane protein 98)
- ZNF618 (zinc finger protein 618)
- KNSTRN (kinetochore localized astrin (SPAG5) binding protein)
- SLC30A8 (solute carrier family 30 member 8)
- SOCS4 (suppressor of cytokine signaling 4)
- ZNF787 (zinc finger protein 787)
- ARL1 (ARF like GTPase 1)
- SALL1 (spalt like transcription factor 1)
- EPB41L4B (erythrocyte membrane protein band 4.1 like 4B)
- PPIC (peptidylprolyl isomerase C)
- PTGR1 (prostaglandin reductase 1)
- CDH2 (cadherin 2)
- FRMD6 (FERM domain containing 6)
- PRIM1 (DNA primase subunit 1)
- WDR77 (WD repeat domain 77)
- DNAJC1 (DnaJ heat shock protein family (Hsp40) member C1)
- CEMIP (cell migration inducing hyaluronidase 1)
- RIPK2 (receptor interacting serine/threonine kinase 2)
- ZDHHC16 (zDHHC palmitoyltransferase 16)
- RSKR (ribosomal protein S6 kinase related)
- XRRA1 (X-ray radiation resistance associated 1)
- FAM124A (family with sequence similarity 124 member A)
- CCDC77 (coiled-coil domain containing 77)
- TMEM68 (transmembrane protein 68)
- PARD6B (par-6 family cell polarity regulator beta)
- ZNF71 (zinc finger protein 71)
- PPIL1 (peptidylprolyl isomerase like 1)
- MACO1 (macoilin 1)
- PTCHD1 (patched domain containing 1)
- OTUD5 (OTU deubiquitinase 5)
- PRR16 (proline rich 16)
- FKRP (fukutin related protein)
- GYG1 (glycogenin 1)
- C21orf91 (chromosome 21 open reading frame 91)
- ANKRD29 (ankyrin repeat domain 29)
- ZC3H12C (zinc finger CCCH-type containing 12C)
- MRPL48 (mitochondrial ribosomal protein L48)
- CHN2 (chimerin 2)
- RORB (RAR related orphan receptor B)
- SNAPC2 (small nuclear RNA activating complex polypeptide 2)
- ABCD3 (ATP binding cassette subfamily D member 3)
- EIF2S2 (eukaryotic translation initiation factor 2 subunit beta)
- INTS4 (integrator complex subunit 4)
- MRPL24 (mitochondrial ribosomal protein L24)
- TENT4A (terminal nucleotidyltransferase 4A)
- POLR3GL (RNA polymerase III subunit GL)
- TCAF1 (TRPM8 channel associated factor 1)
- ABRAXAS2 (abraxas 2, BRISC complex subunit)
- STRIP2 (striatin interacting protein 2)
- TUT1 (terminal uridylyl transferase 1, U6 snRNA-specific)
- COX6C (cytochrome c oxidase subunit 6C)
- EPC2 (enhancer of polycomb 2)
- ATE1 (arginyltransferase 1)
- TSEN2 (tRNA splicing endonuclease subunit 2)
- GPATCH4 (G-patch domain containing 4 (gene/pseudogene))
- SLC18B1 (solute carrier family 18 member B1)
- INPP5A (inositol polyphosphate-5-phosphatase A)
- GPRC5B (G protein-coupled receptor class C group 5 member B)
- SRPRA (SRP receptor subunit alpha)
- ASS1 (argininosuccinate synthase 1)
- GSS (glutathione synthetase)
- SLC20A2 (solute carrier family 20 member 2)
- NUP35 (nucleoporin 35)
- LAMA5 (laminin subunit alpha 5)
- NUCB2 (nucleobindin 2)
- MRFAP1L2 (Morf4 family associated protein 1 like 2)
- PLAAT3 (phospholipase A and acyltransferase 3)
